# CPC012 VCAP 6H-spb02303-10.0

Organism: Homo sapiens
Source: Enrichr library LINCS L1000 Chem Pert
Set type: genes differentially expressed after treatment with a drug or compound
Resource: https://clue.io/

Up-regulated or higher (111):
- SPAG7 (sperm associated antigen 7)
- H3C11 (H3 clustered histone 11)
- CDH10 (cadherin 10)
- CDK5R1 (cyclin dependent kinase 5 regulatory subunit 1)
- CLOCK (clock circadian regulator)
- MAP3K7 (mitogen-activated protein kinase kinase kinase 7)
- P4HTM (prolyl 4-hydroxylase, transmembrane)
- ANKRD12 (ankyrin repeat domain 12)
- CASKIN2 (CASK interacting protein 2)
- TLCD3A (TLC domain containing 3A)
- UBE3B (ubiquitin protein ligase E3B)
- GRM1 (glutamate metabotropic receptor 1)
- DMD (dystrophin)
- ABCA1 (ATP binding cassette subfamily A member 1)
- ESR1 (estrogen receptor 1)
- COL11A2 (collagen type XI alpha 2 chain)
- PKP3 (plakophilin 3)
- RAC2 (Rac family small GTPase 2)
- TEX41 (testis expressed 41)
- LILRB3 (leukocyte immunoglobulin like receptor B3)
- DFFB (DNA fragmentation factor subunit beta)
- JUN (Jun proto-oncogene, AP-1 transcription factor subunit)
- LOC389906
- CDH15 (cadherin 15)
- LYRM1 (LYR motif containing 1)
- TFDP1 (transcription factor Dp-1)
- ILK (integrin linked kinase)
- DICER1 (dicer 1, ribonuclease III)
- LSM14A (LSM14A mRNA processing body assembly factor)
- SLC35F6 (solute carrier family 35 member F6)
- HEMK1 (HemK methyltransferase 1, mitochondrial release factors N(5)-glutamine)
- C5 (complement C5)
- HBB (hemoglobin subunit beta)
- NOTCH1 (notch receptor 1)
- CTTN (cortactin)
- ARHGAP33 (Rho GTPase activating protein 33)
- CRKL (CRK like proto-oncogene, adaptor protein)
- STIMATE (STIM activating enhancer)
- GRN (granulin precursor)
- ERLIN1 (ER lipid raft associated 1)
- PPARG (peroxisome proliferator activated receptor gamma)
- CCDC22 (CCC complex scaffolding subunit CCDC22)
- ADH5 (alcohol dehydrogenase 5 (class III), chi polypeptide)
- CACNA1I (calcium voltage-gated channel subunit alpha1 I)
- AASS (aminoadipate-semialdehyde synthase)
- CACNB1 (calcium voltage-gated channel auxiliary subunit beta 1)
- GLRX3 (glutaredoxin 3)
- CD81 (CD81 molecule)
- NOX4 (NADPH oxidase 4)
- PPID (peptidylprolyl isomerase D)
- AKR1C3 (aldo-keto reductase family 1 member C3)
- APOE (apolipoprotein E)
- C11ORF48
- AK2 (adenylate kinase 2)
- FAIM (Fas apoptotic inhibitory molecule)
- POLD4 (DNA polymerase delta 4, accessory subunit)
- CCND1 (cyclin D1)
- MBOAT7 (membrane bound acylglycerophosphatidylinositol O-acyltransferase MBOAT7)
- SGCB (sarcoglycan beta)
- FDFT1 (farnesyl-diphosphate farnesyltransferase 1)
- CDK5 (cyclin dependent kinase 5)
- BNC2 (basonuclin zinc finger protein 2)
- CEP72 (centrosomal protein 72)
- ATP5MJ (ATP synthase membrane subunit j)
- CLN3 (CLN3 lysosomal/endosomal transmembrane protein, battenin)
- BUB1 (BUB1 mitotic checkpoint serine/threonine kinase)
- CACNG5 (calcium voltage-gated channel auxiliary subunit gamma 5)
- CALM1 (calmodulin 1)
- HSPH1 (heat shock protein family H (Hsp110) member 1)
- NKAPD1 (NKAP domain containing 1)
- CEP97 (centrosomal protein 97)
- ICA1 (islet cell autoantigen 1)
- ALDOB (aldolase, fructose-bisphosphate B)
- COL4A3 (collagen type IV alpha 3 chain)
- CRTC3 (CREB regulated transcription coactivator 3)
- EDEM3 (ER degradation enhancing alpha-mannosidase like protein 3)
- ERGIC3 (ERGIC and golgi 3)
- CRY2 (cryptochrome circadian regulator 2)
- HOXA11 (homeobox A11)
- CEP170 (centrosomal protein 170)
- CREB1 (cAMP responsive element binding protein 1)
- HNRNPA3 (heterogeneous nuclear ribonucleoprotein A3)
- DBH (dopamine beta-hydroxylase)
- HTRA1 (HtrA serine peptidase 1)
- AURKA (aurora kinase A)
- ESYT1 (extended synaptotagmin 1)
- CDHR1 (cadherin related family member 1)
- ASIC2 (acid sensing ion channel subunit 2)
- CFH (complement factor H)
- ABAT (4-aminobutyrate aminotransferase)
- GYG2 (glycogenin 2)
- FGF5 (fibroblast growth factor 5)
- LOXL1 (lysyl oxidase like 1)
- FBXO9 (F-box protein 9)
- PTK2B (protein tyrosine kinase 2 beta)
- LDB3 (LIM domain binding 3)
- FBL (fibrillarin rRNA 2'-O-methyltransferase)
- IQGAP1 (IQ motif containing GTPase activating protein 1)
- WASHC3 (WASH complex subunit 3)
- RNMT (RNA guanine-7 methyltransferase)
- PPIB (peptidylprolyl isomerase B)
- SYNGR3 (synaptogyrin 3)
- ANK1 (ankyrin 1)
- TBKBP1 (TBK1 binding protein 1)
- BICD2 (BICD cargo adaptor 2)
- EP300 (EP300 lysine acetyltransferase)
- MELK (maternal embryonic leucine zipper kinase)
- NTRK2 (neurotrophic receptor tyrosine kinase 2)
- EPOR (erythropoietin receptor)
- RHOV (ras homolog family member V)
- CRYZ (crystallin zeta)

Down-regulated or lower (32):
AGGF1, ANAPC5, APOBEC3A, CAPNS1, CASP3, CD27, COPB2, CYLC1, DRAP1, EID1, ELAVL1, FAM149B1, FZR1, HBS1L, IDUA, ILRUN, JADE2, KIAA0509, KLK13, PREPL, PSMG1, VIPAS39, YRDC, ZNF783, ZNF787,
ZNF79, ZNHIT2, ZNHIT3, ZNHIT6, ZSCAN12, ZSCAN16, ZYX
